Organism: Homo sapiens
Source: CM4AI KOLF21J CRISPRi Gene Perturbation Atlas, Harmonizome

Up-regulated genes (213):
OASL, ABRAXAS2, SELP, RTN4RL1, AKR1C2, ARNT, UBA7, FBXO16, NYAP2, SYT11, AGTR1, SLC6A13, SHBG, ROPN1, SPINK2, GPR20, KLHL35, LYPD6B, C5orf22, GOLGA8M, RSPO1, IP6K3, NUTM2D, SERPIND1, S100G,
GOLGA8R, LRCOL1, GRM2, SMIM17, NPFF, TPPP3, THEM5, PENK, TTC16, C1orf53, PGA5, SLA2, WDR4, VMAC, CEP20, ZNF556, SSTR1, TECTB, IL16, OLIG1, PNMA6F, CLEC1A, ATP5MK, SPNS3, SYT15,
CAPNS2, RNASEH2A, DDX21, TEKTL1, TMA16, HNF1A, IBSP, ANAPC5, HES2, CLEC2A, LSP1, BAX, CIMAP3, GNRHR, PCDHGA3, DSCC1, SNCG, ADGB, CC2D2A, NLRP2, INVS, MYOT, PAGE4, ELSPBP1, BICD1,
TTC36, NLRP3, KCNA7, APOC2, LCN12, PLG, ADGRG3, GH2, FBXW2, PMCH, GOLGA8K, CYS1, PATE2, LRRC63, PAX6, DMBX1, MTX3, GRM6, PDE1B, BLM, MEN1, DEFB108B, PLN, PABPC1L2B, CD79A,
BAZ2B, ANKRD62, GPR25, LYZ, POLE2, TLR6, POLR2G, TMEM52B, SLAMF1, HES3, AICDA, BOD1, CST4, FBRS, MAML1, SP100, SELPLG, SLFNL1, NR1H4, ERVV-1, SATL1, CACNG2, LCN1, DNA2, TM4SF19,
C9orf78, C5AR1, CHCHD2, APOD, C7orf33, TMEM191B, SLC6A18, POU2AF1, SYCP2, GAD2, ROPN1L, PYROXD1, CCT8, PABPC1L2A, ZNF705B, GIMAP2, CIDEC, HBA2, OR4D1, LMOD3, RSPO3, MED12L, F2RL2, SRPRB, LYZL6,
HNRNPCL1, MCRS1, TGM3, ST7, RAB41, PRR22, RABEPK, SCRT2, TLX2, ZBTB42, ANKRD20A1, NFE2L1, DEFB109B, TRIM15, EMP1, HCRTR1, CACNA2D4, KRT81, SLC5A8, ARMH2, OSTM1, SHE, MSX2, IL1B, PRR35,
SMPX, CTXND1, HLA-DQB2, PTGER1, PEAK3, SENP7, LYZL4, CA6, TMPRSS11A, KCNS2, HGD, CHI3L2, GJB3, WASHC5, RAMAC, FAM240C, TMEM80, CISH, NR4A3, AKR7A3, BMP5, PRL, PKD2, LONRF3, TBX10,
IRX1, GPR83, SDR16C5, PAX7, ICAM5, AMER2, TREH, PRDM1, LIPT2, CCN5, TTLL2, CAPG, ADGRG2

Silenced gene: CHCHD3
